# LJP005 MCF7 24H-BYL719-0.12

Organism: Homo sapiens
Source: Enrichr library LINCS L1000 Chem Pert
Set type: genes differentially expressed after treatment with a drug or compound
Resource: https://clue.io/

Up-regulated or higher (21):
CA12 CCN2 CCNG2 ESR1 FCMR FOXO4 KDM3A KRT23 LGALS3BP MARCKSL1 MINDY1 MMP11 MX1 OXA1L PYCARD SAT1 SH3BGRL SLC1A1 TNFSF10 TRIB2 UGCG

Down-regulated or lower (14):
HLA-DQB1 CSTA UCHL1 TGFBR3 CPE LGR5 RELN ODC1 TLR4 LDHB HSPA8 HLA-DQA1 PPP3CA GPC3
